Organism: Homo sapiens
Source: Enrichr library Sciplex Drug Perturbation Signatures 2025
Set type: genes differentially expressed after treatment with a drug or compound
Resource: https://jaspar.elixir.no/

Up-regulated or higher (498):
ABCA12, ABCC3, ABCC5, ABI1, ABLIM1, ACTG1, ADAR, ADGRG6, ADIPOR2, AFAP1, AFDN, AFF4, AFMID, AGAP1, AGPAT3, AGR3, AHI1, AMBRA1, ANAPC13, ANK3, ANKAR, ANKRD17, ANKRD27, ANP32B, ANXA9,
AP1G1, AP3B1, APBB2, APP, ARF4, ARFGEF1, ARHGAP29, ARHGEF10L, ARID1A, ARID4A, ARID5B, ARL5B, ARLN, ARSG, ATP2C2, ATP6V1C1, ATRNL1, AUH, AURKA, BASP1, BCAS2, BCL2, BCL2L11, BLTP3A, BLZF1,
BRIP1, BRWD1, CALM2, CALML5, CAMTA1, CBR4, CBX1, CCDC137, CCM2, CCND1, CCNT1, CD2AP, CDK13, CDK8, CELSR2, CEPT1, CERT1, CHURC1, CKAP2, CLASP1, CLDN3, CLDN7, CLIC3, CLIP1, CMBL,
CNOT6, COG7, COL4A5, COP1, COX7A2, CPA6, CPEB3, CPSF6, CRABP2, CREB1, CSNK1G1, CTIF, CTNNA1, CTNNA3, CTSD, CUEDC1, CXXC5, CYP24A1, DCAF4, DCDC2, DCLRE1C, DDI2, DDX24, DENND4C, DEPDC5,
DFFA, DGKE, DIAPH2, DIP2B, DNMBP, DNPEP, DSCAM, ECE1, ECHDC2, EEF1A2, EFL1, EFNA5, EGLN3, EIF2AK2, EIF3A, EIF4B, ELAPOR1, ELP2, EMCN, EML3, EMP2, ENDOV, ENO1, EPHA4, EPS15,
ERLIN2, ESCO1, ESR1, ESRP1, ESRRA, ETF1, ETFA, EVL, EVPL, EXOC4, EYA2, FARP2, FBXO16, FLNB, FNBP4, FNDC3B, FOS, FUS, FUT8, FZR1, GAPDH, GATA3, GDI2, GINM1, GIPC1,
GLRA3, GNA13, GPRC5A, GREB1, GRHL2, GSK3B, GTF2IRD1, H4C8, HARS1, HECW2, HELLS, HELZ2, HIF1A, HIVEP3, HMMR, HNRNPR, HNRNPU, HPCAL1, HSCB, HSPB1, IDH3G, IER3, IFI27, IFI6, IFIH1,
IGBP1, IGF1R, INTS3, INTS9, IRF3, ISG15, ITGB1, ITPKC, JARID2, JUP, KAZN, KCNK6, KDM5B, KDM6A, KIAA0232, KIDINS220, KIF13B, KIF14, KIF2A, KPNA4, KPNB1, KRI1, KRT18, KRT19, KRT8,
LARGE1, LARP4, LARP4B, LDLRAD3, LGALS3, LGALS3BP, LIMD1, LITAF, LMNA, LONP2, LONRF2, LRMDA, LRPPRC, LUC7L3, MACC1, MACF1, MAP2K5, MARCHF7, MAST4, MB21D2, MCC, MDK, MECOM, MED12L, MEIS3,
METTL8, MGLL, MIDEAS, MLLT3, MORF4L2, MPHOSPH9, MRM2, MRPL13, MRPL58, MSI2, MTDH, MUC5AC, MYH10, MYH9, MYO6, NALF1, NAV1, NCAPD2, NCAPG, NCOA3, NCOA5, NECAB1, NECTIN2, NEK4, NEK7,
NELFA, NFX1, NIBAN2, NMD3, NOD1, NOP58, NOXA1, NRIP1, NSRP1, NT5DC3, NUBP2, NUCKS1, NUDCD3, NVL, OSBPL10, OSBPL9, P3H4, PACRGL, PAFAH1B2, PARD6B, PARP14, PARP4, PAXX, PCBD2, PCED1B,
PCNX2, PCSK7, PDCD4, PDE8A, PDPR, PER2, PER3, PEX11A, PEX14, PHACTR2, PHF21A, PLAC1, PLEKHA6, PMP22, PNKD, PNPO, PPA2, PPP1CB, PPP1R12A, PPP3CB, PPP6R3, PRELID2, PREX1, PRKAR1A, PRKCE,
PRKCH, PROC, PSMC5, PSPC1, PTBP2, PTDSS2, PTMA, PTRH2, QRICH1, QTGAL, RAB20, RAB31, RABGAP1, RACK1, RBL1, RBMX, RERG, RETREG3, RFWD3, RFX7, RHEB, RIC8B, RIGI, RIPOR3, RNASE12,
RNF115, RNF139, RNF213, RNF43, RNFT1, RPL12, RPL15, RPL18, RPL23A, RPL28, RPL29, RPL3, RPL31, RPL37, RPL39, RPL7A, RPLP0, RPLP1, RPS18, RPS21, RPS23, RPS27, RPS29, RPS3, RPS6KA3,
RSU1, RTF1, RTN4RL1, RUSC2, S100A14, SAMD12, SAMD9, SCD, SCMH1, SDCCAG8, SEMA3B, SEMA3F, SEMA4B, SEPTIN9, SERINC5, SERPINA3, SERPINE1, SH3BP5, SHISA5, SHKBP1, SLC10A7, SLC19A2, SLC1A2, SLC25A24, SLC25A25,
SLC25A33, SLC25A43, SLC39A11, SLC39A6, SLC3A2, SLC4A10, SLC4A2, SLC7A2, SLF1, SMAD3, SMAD7, SMARCA4, SMIM14, SMURF1, SNF8, SNIP1, SNRPB, SOX13, SPATA13, SPATA17, SPTBN1, SQSTM1, SRFBP1, SRGAP2, SRP72,
SRRM2, SRSF3, SSH2, STAT1, STAT6, STK26, STK38, STK39, SULT2B1, SUPT16H, SUPT5H, TACSTD2, TAF1, TAF3, TANC2, TAOK1, TASOR, TBC1D22A, TBL3, TCEAL4, TEAD4, TENM3, TFF1, THBS1, TIAM1,
TLE5, TLK1, TMED10, TMEM127, TMEM154, TMEM164, TMEM184A, TMEM258, TMEM64, TMSB10, TNFAIP8, TNFRSF10B, TOP2A, TPD52L2, TPM4, TPX2, TRAPPC6A, TRIM33, TRIM37, TRIM56, TSLIG1, TSPAN14, TSPAN15, TTC27, TTC28,
TUBA1C, TUBD1, TXNDC11, TXNRD1, UBA52, UBAP1, UBAP2, UBE2A, UBE2H, UBE2Q2, UBE2R2, UBE2Z, UBE3A, UBR4, ULK4, VASP, VAV3, VGLL4, VKORC1, VMP1, WDPCP, WDR43, WDR70, WSB1, XBP1,
XIAP, XRCC4, XRN1, XYLT2, YWHAQ, ZBTB7A, ZDHHC7, ZHX2, ZMYM5, ZMYND8, ZNF106, ZNF138, ZNF195, ZNF251, ZNF43, ZNF496, ZNF609, ZNF611, ZNF644, ZNF710, ZNFX1, ZNRF1, ZNRF3

Down-regulated or lower (498):
RHOBTB3, SDK1, HDGFL3, UBTF, ARHGAP10, TMCC1, ECPAS, USP32, STXBP5, UBB, ZFYVE16, RPS8, TOP1, KAT6A, ORAI2, WDR59, H2BC8, NT5C2, GOLGB1, DICER1, H2BC5, GLCCI1, VPS13D, MTSS1, SNRNP200,
DPP8, UVRAG, MED13, TBC1D8, ATP11B, TTLL10, CNOT4, HDAC8, LRP10, LMBR1, AP1S3, SNX4, BCLAF1, KTN1, BRCA1, CDH18, DCPH1, BMPR2, TMPRSS4, WDR45, PRKCSH, SKA2, PDLIM5, UBR3, SPPL2A,
PTMS, PPM1E, DIAPH3, TMEM178B, PHLPP2, EMC3, SPG7, SACK1B, RTN3, TMEM165, R3HDM1, ZNF281, PTPRK, CRYBG1, SPTSSB, GNAQ, HACD2, HUWE1, TCF7L2, SENP6, CCSER1, TLE1, CAMKMT, FOXP1, ADAMTS19,
UPF2, SPIDR, TOP3A, ABHD18, TRPS1, KNL1, MBD4, XRCC6, CKAP5, UBN2, DCUN1D4, ALCAM, WAPL, HERC4, MYO9A, AMZ1, MAPK3, TPI1, SOS1, ARID1B, ATRN, ILRUN, SREBF2, TUBA1B, FAF1,
WWOX, DENND1A, PPP4R3B, PTGES3, CHD6, TFAP2A, BRAF, RPRD2, MEF2A, CACNA1C, TMEM117, DRAM1, TRPM7, VTI1A, EPC2, ELOVL1, GPATCH8, TSC22D2, CYRIB, USP7, MYDGF, BAZ1B, LOC112694756, CCDC170, PRICKLE2,
HNRNPD, SMYD3, MBTD1, ERC2, ASAP1, TMPO, PPM1D, PPP2R5C, MACROD2, INTS2, DCAF10, DNMT1, HM13, PTP4A2, MKI67, ERBB4, RPS12, SCARB2, ALKBH5, STX16, ATP6V0B, KHDRBS1, REV3L, FKBP4, PRKAG2,
SYT1, SYNE2, GAN, PAFAH1B1, HERC1, PBX3, BICDL1, SNX14, HNRNPUL1, SRGAP1, NUMB, DST, FANCA, EIF3I, PRRC2C, NF1, KDM3B, ARPC2, DDHD1, VPS72, CHD4, CAPN7, ADARB1, BSG, HNRNPAB,
BAZ2A, CERS6, PUM2, RUNX1, EPCAM, MAZ, RASAL2, CLPTM1, EIF4G1, COX6C, ACACA, PITPNC1, CDC42BPB, TMEM192, CD81, INVS, RPL30, CHD9, UTRN, PIK3C2A, CEP350, TSC22D1, ATG10, SYTL2, USP36,
EIF3E, NAP1L1, ZZZ3, PRPF40B, ARHGDIA, PRKD2, SESN1, SLC12A2, UACA, TMEM245, LRBA, PCBP3, AKAP9, WDR82, OSBPL1A, BTBD7, COX8A, GDNF, RYBP, FDFT1, PDXK, CTNND2, DPY19L4, BRD4, PEAK1,
FNDC3A, CCDC47, SRPK2, GPAA1, MAP2K1, NR6A1, RPL32, VSIG10, CADM1, ADI1, SUMF1, SLAIN2, MAP4K5, RCOR1, TMTC2, SH3RF1, OLA1, HDGF, SECISBP2, HIPK2, ABL2, TAOK3, FNBP1, PPDPF, PPIP5K2,
ARHGAP11B, RPS11, DGKH, ROCK1, SLC35F5, FANCC, CUX1, GPC6, CARMIL1, RPS19, MKLN1, ADCY1, TFAP2C, HIPK1, SLC25A1, SEC31A, VPS13B, ARID4B, TPD52L1, PLCB4, PRKCA, PSMB1, HSP90AA1, CALR, TM7SF3,
NSMCE2, CLTC, JMJD1C, HACD3, EXT1, GOLGA4, RANBP17, RPL13A, ZFAND3, SAE1, QKI, SLC6A4, DSPP, CUL3, SPOPL, ANKS1A, UBE2G1, PCDH7, ARHGAP35, VAPA, THRB, RBM6, SYMPK, PCLO, WARS1,
CLSTN2, BMP7, SUCLG2, CPSF2, PTPRA, FBXW7, USP25, ATOSA, UGGT1, XPOT, DHTKD1, RERE, TBC1D9, PUS7, ZXDC, CHD8, SFXN5, TET2, GFRA1, GXYLT1, MARK3, RAD51B, PDS5B, PRKAR2A, TGOLN2,
DNAJC3, CADPS2, SLC38A1, H2AZ1, AK7, P4HA1, GRN, FGD4, SLC16A6, ZFAND6, METAP2, APPBP2, PICALM, ALMS1, AQR, FCHSD2, TPR, MICAL3, NFAT5, RAD21, UGDH, BICD1, ESYT2, MDGA2, CENPF,
SEC24D, CSPP1, DLC1, HDLBP, PUM1, PRPF40A, SPTAN1, ASH1L, NDUFS1, GALNT11, IFNAR1, GUK1, IGFBP5, TOM1L2, KLHL20, AP3D1, CDYL, DYNC1H1, DIP2C, BLTP1, RANBP2, RPS15A, SLC24A3, PABPC1, STK24,
IPO9, ABTB2, LRCH3, YWHAB, APRT, THEM6, CD59, TRAP1, RPSA, CACNG4, PRPF8, MREG, FBXL17, CREBBP, LLGL2, ITPR2, DNAJC5, GNAS, INTS6, MAN1A2, DCBLD2, THSD4, RPS9, NCOR1, P4HB,
SLC44A1, DOCK1, ANKS1B, DLG5, ESYT1, GNGT1, CENPP, KMT2C, DIAPH1, NPAS3, NCOA7, HEATR6, MAP3K3, SMURF2, SEMA3C, NHSL1, NCOA1, DDX54, TMEM65, DLG1, SMARCC2, FGF12, MCM8, RBM39, FAM217B,
PIK3R1, MARCHF6, POTEF, HMGB1, AHCYL1, GATAD2B, USP34, MAN2A1, MAP4K3, HMCN1, EXOC6B, TMED3, NRG3, HSPA1A, ZKSCAN1, SET, CLIC1, SURF4, PDS5A, IMMP2L, HECTD4, NPM1, ASPM, CCNF, NUP58,
PGR, HP1BP3, PEBP1, TMBIM6, SMC4, DOP1B, MAGED2, FAU, DIDO1, PIEZO1, NUP153, INPP4B, SIPA1L1, BPTF, FEM1B, BRCA2, DTNB, BCAS3, NPLOC4, PPP3CA, TCF12, PRC1, ATAD2, MYO5A, MYO1D,
KIF5B, LRP11, ZMYM2, RPL35A, MLEC, NTN1, ITGAV, PA2G4, PMEPA1, TBL1XR1, RABEP1, PCMT1, ABL1, AGR2, PSMB7, SFMBT2, ZNF652, KANSL1L, MAP7, NIN, SLC25A29, PHF12, DNAJC1

Gene set: MCF7 TUCIDINOSTAT 10NM 24H
